ENSA
Homo sapiens, Harmonizome dataset CM4AI KOLF21J CRISPRi Gene Perturbation Atlas

endosulfine alpha. The protein encoded by this gene belongs to a highly conserved cAMP-regulated phosphoprotein (ARPP) family. This protein was identified as an endogenous ligand for the sulfonylurea receptor, ABCC8/SUR1. ABCC8 is the regulatory subunit of the ATP-sensitive potassium (KATP) channel, which is located on the plasma membrane of pancreatic beta cells and plays a key role in the control of insulin release from pancreatic beta cells. This protein is thought to be an endogenous regulator of KATP channels. In vitro studies have demonstrated that this protein modulates insulin secretion through the interaction with KATP channel, and this gene has been proposed as a candidate gene for type 2 diabetes. At least eight alternatively spliced transcript variants encoding distinct isoforms have been observed. [provided by RefSeq, Jul 2008] (NCBI Entrez Gene Database, 2029)

Set type: gene perturbation
Association: gene-gene perturbation associations by differential expression of gene A following perturbation of gene B
Measurement: gene expression by RNA-seq

Increased expression (242):
FRMD7, CD160, RAX, TMEM244, TM4SF20, TMEM191C, SKOR2, CCL5, GJB5, GJB1, LMO1, NANOS3, NPPC, SIGLECL1, TBX22, NDRG1, COL7A1, RNF17, CST11, ABCC3, SELPLG, MVD, TNFRSF13B, SLC26A1, AIFM3,
HSD3B7, MSC, SMIM5, KCNE2, TTPA, C8orf74, CCDC38, B3GNT8, IL2RB, JCHAIN, SULT6B1, SPHK1, GLRA3, DNAAF1, USP50, GYPE, GPR20, MYCT1, MYOM3, SLC23A3, BRINP2, ADGB, POSTN, PCDH8, CACNG1,
AIPL1, RS1, LRTM3, CCN5, DEPP1, IRAG2, SPATS1, CLDN18, PLN, DUSP8, RD3, PDC, ANO3, CCDC163, PCARE, ODAPH, COXFA4L3, CIMAP2, DNAAF19, FAM240A, PRRT1B, CCDC194, LOC124904411, C20orf204, H3-7,
MINDY4B, RPL23, PROC, DOK2, NPNT, C10orf67, MEOX2, CD48, MAL, ERVFRD-1, NXPE1, IRF8, PRB3, KLHL31, DMBX1, ADGRG1, TFEC, REP15, ABCA8, DLK1, FAM131C, ARHGAP15, PIWIL1, SLC12A3, C1QL3,
MIA, GDF10, SECTM1, NNMT, TOPAZ1, PRSS55, ZMYND10, GPR68, PCDHGB5, NACA2, RSAD2, TMEM31, BSPH1, AZIN2, PRR15L, CACNA2D4, NOS2, APOL5, PGR, FAM177B, FUT6, USP17L1, SP100, ACKR2, ITGA11,
CNTF, EDN3, CLEC4G, MAMLD1, PROK2, PSKH2, TRIM55, CCDC183, MS4A7, COL6A5, CYP26B1, KLK7, GLT1D1, OPRK1, LRTM2, RETNLB, RTBDN, WFDC1, SAMD7, WFDC8, SCT, CALHM1, LY6G6C, CHRNB4, RDH16,
VPREB3, CD226, TEX29, PRR22, GPD1, LAMB4, GPR149, GPR61, NFE2, PRSS22, SPACA4, OIT3, GOLGA8T, PRR29, DEFB105A, SLC17A3, STAP1, PMCH, SGCG, SGK2, TEX38, TAS2R41, FGF18, AHSG, TMEM215,
SSX3, ANXA8, ADAM20, NCR3, ABLIM3, PPP1R3A, POU4F1, UBXN10, ZNF396, HDGFL2, WASHC3, SLC24A4, PLEKHB2, TULP2, VENTX, RPL24, DNMT3B, RARA, IFT57, PEX12, DNTTIP2, ELOC, BAAT, INSYN2A, FBXL18,
DYSF, LRRC39, PPM1N, SLC8B1, FAM156A, MYO1B, SLC3A2, DUSP15, MTCL1, TAL2, CCDC92, LCA5L, CD55, IZUMO2, SMDT1, ANKRD12, STRADB, CSRP2, CYTH1, ARHGAP27, FBXW9, HSD17B10, GORAB, SPTBN2, UBXN7,
KEL, CC2D1B, VPS8, FAM78B, ARHGAP18, POLRMT, PSMB4, FGFR4, TBKBP1, AKR1B1, SYNCRIP, ZNF2, SLC25A13, TMEM214, CFAP144, TLCD1, KLC1

Decreased expression (95):
- F7 (coagulation factor VII)
- ARHGAP9 (Rho GTPase activating protein 9)
- KCNJ12 (potassium inwardly rectifying channel subfamily J member 12)
- PRRT1 (proline rich transmembrane protein 1)
- LENG9 (leukocyte receptor cluster member 9)
- KANK4 (KN motif and ankyrin repeat domains 4)
- PSME3 (proteasome activator subunit 3)
- CCR9 (C-C motif chemokine receptor 9)
- FIZ1 (FLT3 interacting zinc finger 1)
- ECE2 (endothelin converting enzyme 2)
- TFPI (tissue factor pathway inhibitor)
- CES3 (carboxylesterase 3)
- AP5S1 (adaptor related protein complex 5 subunit sigma 1)
- RSPH1 (radial spoke head component 1)
- RTP1 (receptor transporter protein 1)
- EVPL (envoplakin)
- BTBD19 (BTB domain containing 19)
- MS4A12 (membrane spanning 4-domains A12)
- CXCL3 (C-X-C motif chemokine ligand 3)
- WLS (Wnt ligand secretion mediator)
- SYNPO2L (synaptopodin 2 like)
- GPR179 (G protein-coupled receptor 179)
- C3 (complement C3)
- DDTL (D-dopachrome tautomerase like)
- H3C14 (H3 clustered histone 14)
- CIMAP3 (ciliary microtubule associated protein 3)
- MESP2 (mesoderm posterior bHLH transcription factor 2)
- IFT70A (intraflagellar transport 70A)
- ANAPC2 (anaphase promoting complex subunit 2)
- RIMKLA (ribosomal modification protein rimK like family member A)
- CASQ1 (calsequestrin 1)
- C2orf81 (chromosome 2 open reading frame 81)
- SHANK3 (SH3 and multiple ankyrin repeat domains 3)
- ALOX12B (arachidonate 12-lipoxygenase, 12R type)
- PCDHGA7 (protocadherin gamma subfamily A, 7)
- KCND1 (potassium voltage-gated channel subfamily D member 1)
- IMPG2 (interphotoreceptor matrix proteoglycan 2)
- STXBP5L (syntaxin binding protein 5L)
- SMIM24 (small integral membrane protein 24)
- CAMK2A (calcium/calmodulin dependent protein kinase II alpha)
- C2orf72 (chromosome 2 open reading frame 72)
- EPOP (elongin BC and polycomb repressive complex 2 associated protein)
- ABTB1 (ankyrin repeat and BTB domain containing 1)
- CFAP119 (cilia and flagella associated protein 119)
- DISP3 (dispatched RND transporter family member 3)
- ARMC5 (armadillo repeat containing 5)
- ZSCAN20 (zinc finger and SCAN domain containing 20)
- RARRES2 (retinoic acid receptor responder 2)
- BRD3 (bromodomain containing 3)
- ENSA (endosulfine alpha)
- CLIC6 (CLIC family member 6)
- CBX6 (chromobox 6)
- RFC5 (replication factor C subunit 5)
- ZCCHC4 (zinc finger CCHC-type containing 4)
- MANEA (mannosidase endo-alpha)
- HSPA12B (heat shock protein family A (Hsp70) member 12B)
- CA1 (carbonic anhydrase 1)
- HSH2D (hematopoietic SH2 domain containing)
- B3GALNT1 (beta-1,3-N-acetylgalactosaminyltransferase 1 (Globoside blood group))
- SLC30A5 (solute carrier family 30 member 5)
- FBXO27 (F-box protein 27)
- ZNF625 (zinc finger protein 625)
- SIN3A (SIN3 transcription regulator family member A)
- FBXO5 (F-box protein 5)
- SEMA3C (semaphorin 3C)
- ANKRA2 (ankyrin repeat family A member 2)
- BTN3A2 (butyrophilin subfamily 3 member A2)
- EIF3G (eukaryotic translation initiation factor 3 subunit G)
- ARAP2 (ArfGAP with RhoGAP domain, ankyrin repeat and PH domain 2)
- RAB8B (RAB8B, member RAS oncogene family)
- ARPP19 (cAMP regulated phosphoprotein 19)
- ZHX1 (zinc fingers and homeoboxes 1)
- CLPSL2 (colipase like 2)
- SAMD10 (sterile alpha motif domain containing 10)
- DXO (decapping exoribonuclease)
- OBSL1 (obscurin like cytoskeletal adaptor 1)
- PCDHB2 (protocadherin beta 2)
- KIF1B (kinesin family member 1B)
- IGDCC4 (immunoglobulin superfamily DCC subclass member 4)
- PDLIM2 (PDZ and LIM domain 2)
- BAZ1A (bromodomain adjacent to zinc finger domain 1A)
- PM20D1 (peptidase M20 domain containing 1)
- MPZL3 (myelin protein zero like 3)
- TMEM205 (transmembrane protein 205)
- NOP2 (NOP2 nucleolar protein)
- ATP4A (ATPase H+/K+ transporting subunit alpha)
- RYK (receptor like tyrosine kinase)
- MICU3 (mitochondrial calcium uptake 3)
- SMC3 (structural maintenance of chromosomes 3)
- MOSPD1 (motile sperm domain containing 1)
- SLC45A1 (solute carrier family 45 member 1)
- RNF41 (ring finger protein 41)
- ARHGEF2 (Rho/Rac guanine nucleotide exchange factor 2)
- GPR139 (G protein-coupled receptor 139)
- CPSF7 (cleavage and polyadenylation specific factor 7)
